Organism: Homo sapiens
Source: Harmonizome dataset LINCS L1000 CMAP Chemical Perturbation Consensus Signatures
Set type: small molecule perturbation
Association: gene-small molecule associations by differential expression of gene following small molecule perturbation
Measurement: gene expression by L1000 assay

Increased expression (62):
TFF1, SNX19, HOXC5, FRK, SYK, ACVR1B, GJC2, LMO2, LOC283683, LZTFL1, TMEM144, GOLGA8H, FA2H, HK2, CEP170, MUC5AC, OLA1, XIC, TNFRSF10D, SLC16A4, MAP3K1, ST14, ACAT1, FSHR, MSANTD2,
RPS11, GLB1L2, AGPAT4, APBB1, RUFY3, UBR7, RPS25, APLP1, TBC1D12, STARD3, CHP1, MOG, NR1H4, AMH, NOL8, SEPTIN2, TFF3, PIWIL1, ABCD4, HSPD1, ILKAP, HOXC6, CCDC181, NFS1, ARCN1,
ALDH2, DDX23, SPINT2, SEC14L5, ASGR1, DYNC1I2, SIRPB1, PLOD2, GASK1B, MAG, ATP1B4, RPLP1

Decreased expression (48):
- PIK3CA (phosphatidylinositol-4,5-bisphosphate 3-kinase catalytic subunit alpha)
- DFFA (DNA fragmentation factor subunit alpha)
- TNFRSF9 (TNF receptor superfamily member 9)
- BCAS3 (BCAS3 microtubule associated cell migration factor)
- CD44 (CD44 molecule (IN blood group))
- IL21R (interleukin 21 receptor)
- RNF167 (ring finger protein 167)
- CHN1 (chimerin 1)
- CPAP (centrosome assembly and centriole elongation protein)
- CLEC2D (C-type lectin domain family 2 member D)
- VPS28 (VPS28 subunit of ESCRT-I)
- RAP2C (RAP2C, member of RAS oncogene family)
- CD27 (CD27 molecule)
- CST7 (cystatin F)
- SOCS1 (suppressor of cytokine signaling 1)
- IL15RA (interleukin 15 receptor subunit alpha)
- MMP12 (matrix metallopeptidase 12)
- IL2RB (interleukin 2 receptor subunit beta)
- HMGXB4 (HMG-box containing 4)
- PCDH7 (protocadherin 7)
- KEL (Kell metallo-endopeptidase (Kell blood group))
- HLA-DOB (major histocompatibility complex, class II, DO beta)
- CBX7 (chromobox 7)
- ITK (IL2 inducible T cell kinase)
- TRIB2 (tribbles pseudokinase 2)
- KIFAP3 (kinesin associated protein 3)
- TGS1 (trimethylguanosine synthase 1)
- PTPRC (protein tyrosine phosphatase receptor type C)
- ALDH5A1 (aldehyde dehydrogenase 5 family member A1)
- ADAMDEC1 (ADAM like decysin 1)
- RUSF1 (RUS family member 1)
- HMG20A (high mobility group 20A)
- CLIC5 (CLIC family member 5)
- AHSP (alpha hemoglobin stabilizing protein)
- RARRES2 (retinoic acid receptor responder 2)
- FOXP3 (forkhead box P3)
- IL18 (interleukin 18)
- SYNGR1 (synaptogyrin 1)
- SLAMF1 (signaling lymphocytic activation molecule family member 1)
- SLC4A1 (solute carrier family 4 member 1 (Diego blood group))
- ZNF337 (zinc finger protein 337)
- ISOC1 (isochorismatase domain containing 1)
- SRRM2 (serine/arginine repetitive matrix 2)
- SMG7 (SMG7 nonsense mediated mRNA decay factor)
- UXS1 (UDP-glucuronate decarboxylase 1)
- CD80 (CD80 molecule)
- RFTN1 (raftlin, lipid raft linker 1)
- BLVRB (biliverdin reductase B)

Gene set: BRD-K07464613
